Genes Up-Regulated In Expression In Frontal Lobe Of Mbnl KO Myotonic Dystrophy Mice GSE68890
Mus musculus, Enrichr library HDSigDB Mouse 2021

Study: GSE68890
Set type: gene signatures collected for Huntington's disease research
Resource: https://www.hdinhd.org/

Genes (130):
Adgrb2 Ahcyl1 Ajap1 Alox12b Arhgap15 Arl5a Bicdl1 Btg2 C2 Ccdc106 Ccdc74a Ccndbp1 Ccser1 Cebpd Celsr3 Col5a1 Coro1a Coro2a Cry2 Crybg2 Cyth2 Dgkz Dpysl4 Dusp6 Eid2
Epas1 Etnppl Evc2 Fam199x Fam78b Fbrs Fgf13 Fkrp Flot1 Fos Glrx Gmcl1 Golga2 Gpr150 Gpr161 Gusb Haus2 Higd2a Hmgcs2 Hsd11b1 Hspa1a Igsf3 Il6st Ilk Inpp5f
Insl3 Ipcef1 Ipmk Irf2bpl Klhl22 Kri1 Krt12 Lrrc27 Lrtm2 Mapk4 Marchf4 Matn2 Mgrn1 Mllt6 Mpped1 Nol9 Ntn5 Nudt3 Orai3 Oxr1 Pald1 Pamr1 Pcdh8 Pcdha11 Pcnp
Pdcd4 Pip5k1c Pla2g4e Plcxd2 Plekha4 Plpp6 Plvap Pms2 Pofut2 Por Ppp1ca Prag1 Prrt2 Ptprk Rab18 Rad52 Ralgds Ralyl Rbbp7 Rcc2 Rnase1 Rorb Rpl35a S100a10 S100a4
Samd14 Satb2 Septin11 Slc12a9 Slc25a27 Slc2a3 Slc2a4 Slc35c1 Slc60a1 Smpdl3b Spic Spire1 Sstr3 Susd2 Tafa2 Tnk2 Tob2 Trib1 Trmt9b Ttpa Tyw5 Vgf Vps72 Vwa5b1 Wdfy1
Wnt10a Yod1 Zc3h14 Zc3h7b Znrf2
